# Phenytoin (sodium)_HOP62

Organism: Homo sapiens
Source: Harmonizome dataset Tahoe Therapeutics Tahoe 100M Perturbation Atlas
Set type: drug perturbation
Association: gene-drug perturbation associations by differential expression of gene following drug perturbation
Measurement: gene expression by RNA-seq

Phenytoin (sodium) perturbation in HOP62 cell line (Tahoe Therapeutics)

Increased expression (100):
SERPINE1 NDRG1 TRIO KCNMA1 PLEC FN1 SEPTIN9 SLC6A6 GBE1 COL6A3 MYH9 COL6A1 COL5A1 FNDC3B LOC112694756 DCBLD2 SIPA1L3 FAM13A HPCAL1 JARID2 SHB PRELID2 GRB10 CDCP1 MPRIP
SMAD3 MAP4K4 FLNA TNS1 GNPDA1 CD109 CDH13 ITGA3 AGAP1 ITGB1 EEF1A1 RFX8 NAV1 ZMIZ1 MYO10 GLIS3 ERRFI1 RASA3 EFNA5 PDE10A HIVEP2 UACA HUWE1 FLNB KLF7
TEAD1 PCBP3 ANXA2 MICAL2 MSN NAV2 UBR5 AKT3 AMPD3 COL7A1 TAC4 RUNX1 MCL1 DTNA VEGFA COL6A2 TNIP1 NALF1 CHSY1 PTK2 ITPR3 DYNC1H1 IGF1R MLPH SDK1
SLC2A3 CAPN2 YEATS2 ELL2 HOOK2 LOXL2 PPARD HSPA8 NGLY1 MIDEAS PRRC2A SP3 CLTC CD44 IQGAP3 ACTN1 SAMD4A NIBAN2 RPL3 CAMTA1 PFKP DOT1L HSP90AB1 FAM219A CAPRIN2

Decreased expression (100):
- GAPDH (glyceraldehyde-3-phosphate dehydrogenase)
- VIM (vimentin)
- TMSB10 (thymosin beta 10)
- PTMA (prothymosin alpha)
- MT2A (metallothionein 2A)
- HSP90B1 (heat shock protein 90 beta family member 1)
- FTL (ferritin light chain)
- IGF2 (insulin like growth factor 2)
- TPT1 (tumor protein, translationally-controlled 1)
- RPS6 (ribosomal protein S6)
- HSPA5 (heat shock protein family A (Hsp70) member 5)
- RPLP1 (ribosomal protein lateral stalk subunit P1)
- IER3 (immediate early response 3)
- RPL35A (ribosomal protein L35a)
- TIMP1 (TIMP metallopeptidase inhibitor 1)
- RPS19 (ribosomal protein S19)
- RPL12 (ribosomal protein L12)
- RPS8 (ribosomal protein S8)
- RPL23 (ribosomal protein L23)
- S100A10 (S100 calcium binding protein A10)
- HSP90AA1 (heat shock protein 90 alpha family class A member 1)
- CALM1 (calmodulin 1)
- NUCKS1 (nuclear casein kinase and cyclin dependent kinase substrate 1)
- JUN (Jun proto-oncogene, AP-1 transcription factor subunit)
- CXCL8 (C-X-C motif chemokine ligand 8)
- EIF1 (eukaryotic translation initiation factor 1)
- RPLP2 (ribosomal protein lateral stalk subunit P2)
- RPL8 (ribosomal protein L8)
- RPL34 (ribosomal protein L34)
- EGR1 (early growth response 1)
- RPS24 (ribosomal protein S24)
- MAP1B (microtubule associated protein 1B)
- GNAS (GNAS complex locus)
- LOC102724023 (glutamine amidotransferase class 1 domain containing 3B)
- DUSP6 (dual specificity phosphatase 6)
- RPS13 (ribosomal protein S13)
- LGALS1 (galectin 1)
- RPL28 (ribosomal protein L28)
- FOSB (FosB proto-oncogene, AP-1 transcription factor subunit)
- RPS14 (ribosomal protein S14)
- UBC (ubiquitin C)
- WSB1 (WD repeat and SOCS box containing 1)
- WASF2 (WASP family member 2)
- ACTG1 (actin gamma 1)
- B2M (beta-2-microglobulin)
- ASTN2 (astrotactin 2)
- RPS27A (ribosomal protein S27a)
- SPARC (secreted protein acidic and cysteine rich)
- TOP2A (DNA topoisomerase II alpha)
- RLF (RLF zinc finger)
- RPL36A (ribosomal protein L36a)
- RPL19 (ribosomal protein L19)
- RPS16 (ribosomal protein S16)
- RPL32 (ribosomal protein L32)
- RPL5 (ribosomal protein L5)
- MT1X (metallothionein 1X)
- PLAUR (plasminogen activator, urokinase receptor)
- MTDH (metadherin)
- TMEM158 (transmembrane protein 158)
- STC1 (stanniocalcin 1)
- S100A9 (S100 calcium binding protein A9)
- CAVIN1 (caveolae associated protein 1)
- PABPC1 (poly(A) binding protein cytoplasmic 1)
- RPL31 (ribosomal protein L31)
- ARL6IP1 (ARL6 interacting reticulophagy regulator 1)
- NAP1L1 (nucleosome assembly protein 1 like 1)
- CCNI (cyclin I)
- P4HB (prolyl 4-hydroxylase subunit beta)
- UGCG (UDP-glucose ceramide glucosyltransferase)
- RPL9 (ribosomal protein L9)
- MORF4L2 (mortality factor 4 like 2)
- ADM (adrenomedullin)
- S100A6 (S100 calcium binding protein A6)
- ASH1L (ASH1 like histone lysine methyltransferase)
- RPS20 (ribosomal protein S20)
- G0S2 (G0/G1 switch 2)
- BTG1 (BTG anti-proliferation factor 1)
- RPS12 (ribosomal protein S12)
- ATP2B1 (ATPase plasma membrane Ca2+ transporting 1)
- SLC25A36 (solute carrier family 25 member 36)
- RPL7A (ribosomal protein L7a)
- TXNIP (thioredoxin interacting protein)
- TGFB1 (transforming growth factor beta 1)
- PGK1 (phosphoglycerate kinase 1)
- PSMA7 (proteasome 20S subunit alpha 7)
- YWHAB (tyrosine 3-monooxygenase/tryptophan 5-monooxygenase activation protein beta)
- RPL35 (ribosomal protein L35)
- YBX3 (Y-box binding protein 3)
- RPS11 (ribosomal protein S11)
- UQCRB (ubiquinol-cytochrome c reductase binding protein)
- PNRC1 (proline rich nuclear receptor coactivator 1)
- TMEM263 (transmembrane protein 263)
- TMSB4X (thymosin beta 4 X-linked)
- RPL26 (ribosomal protein L26)
- PDIA3 (protein disulfide isomerase family A member 3)
- EIF4G3 (eukaryotic translation initiation factor 4 gamma 3)
- RPS23 (ribosomal protein S23)
- RPLP0 (ribosomal protein lateral stalk subunit P0)
- TXNRD1 (thioredoxin reductase 1)
- MYL12A (myosin light chain 12A)
